AA-22-FS33_10uM
Homo sapiens, Harmonizome dataset NIBR DRUG-seq U2OS MoA Box Gene Expression Profiles

Dose=10uM, Vatalanib, VEGFR-3 (FLT4) Inhibitors;VEGFR-2 (FLK-1/KDR) Inhibitors;PDGFRbeta Inhibitors;VEGFR-1 (Flt-1) Inhibitors;KIT (C-KIT) Inhibitors;Inhibitors of Signal Transduction Pathways;Aromatase Inhibitors;Angiogenesis Inhibitors targeting FLT1, KDR, KIT (Novartis, 151194)

Link: https://pubchem.ncbi.nlm.nih.gov/compound/151194
Set type: drug perturbation
Association: gene-drug perturbation associations by differential expression of gene following drug perturbation
Measurement: gene expression by RNA-seq

Increased expression (18):
- RPL31 (ribosomal protein L31)
- RPL35 (ribosomal protein L35)
- RPS13 (ribosomal protein S13)
- RPL23 (ribosomal protein L23)
- RPL19 (ribosomal protein L19)
- RPL27A (ribosomal protein L27a)
- MT1E (metallothionein 1E)
- RPL13A (ribosomal protein L13a)
- TRMT112 (tRNA methyltransferase activator subunit 11-2)
- RPS17 (ribosomal protein S17)
- COX7C (cytochrome c oxidase subunit 7C)
- ZSCAN4 (zinc finger and SCAN domain containing 4)
- RPS23 (ribosomal protein S23)
- RPS8 (ribosomal protein S8)
- RPS12 (ribosomal protein S12)
- PFDN5 (prefoldin subunit 5)
- TMSB10 (thymosin beta 10)
- RPS3A (ribosomal protein S3A)

Decreased expression (6):
- PMEPA1 (prostate transmembrane protein, androgen induced 1)
- TK1 (thymidine kinase 1)
- INTS1 (integrator complex subunit 1)
- EEF1A2 (eukaryotic translation elongation factor 1 alpha 2)
- VPS72 (vacuolar protein sorting 72 homolog)
- UBL4A (ubiquitin like 4A)
